Ligands Encoding Genes Enriched In Astrocytes PMID25186741
Homo sapiens, Enrichr library HDSigDB Human 2021

Study: PMID:25186741
Set type: gene signatures collected for Huntington's disease research
Resource: https://www.hdinhd.org/

Genes (20):
LCAT, VEGFA, FJX1, ITIH3, CPE, PLA2G7, CHRDL1, PLA2G3, TIMP3, SPARCL1, CCN1, HAPLN1, IGFBP2, CLU, IL18, MFGE8, NCAN, BTBD17, HTRA1, SCG3
